# parbendazole-3881

Organism: Homo sapiens
Source: Harmonizome dataset CMAP Signatures of Differentially Expressed Genes for Small Molecules
Set type: small molecule perturbation
Association: gene-small molecule associations by differential expression of gene following small molecule perturbation
Measurement: gene expression by microarray

Increased expression (98):
- ABCA6 (ATP binding cassette subfamily A member 6)
- ABCC3 (ATP binding cassette subfamily C member 3)
- ACKR5 (atypical chemokine receptor 5)
- AJAP1 (adherens junctions associated protein 1)
- AMH (anti-Mullerian hormone)
- ANGPTL4 (angiopoietin like 4)
- APAF1 (apoptotic peptidase activating factor 1)
- APBA2 (amyloid beta precursor protein binding family A member 2)
- APOBEC2 (apolipoprotein B mRNA editing enzyme catalytic subunit 2)
- ART1 (ADP-ribosyltransferase 1)
- BACH1 (BTB domain and CNC homolog 1)
- BTF3P11 (basic transcription factor 3 pseudogene 11)
- C1QB (complement C1q B chain)
- C1QTNF1 (C1q and TNF related 1)
- CACNA2D1 (calcium voltage-gated channel auxiliary subunit alpha2delta 1)
- CAMKK2 (calcium/calmodulin dependent protein kinase kinase 2)
- CCZ1B (CCZ1B vacuolar protein trafficking and biogenesis associated)
- CD209 (CD209 molecule)
- CDA (cytidine deaminase)
- CDC25C (cell division cycle 25C)
- CDC42 (cell division cycle 42)
- CDHR1 (cadherin related family member 1)
- CELF2 (CUGBP Elav-like family member 2)
- CNTNAP1 (contactin associated protein 1)
- COL6A3 (collagen type VI alpha 3 chain)
- CRTC1 (CREB regulated transcription coactivator 1)
- CYP2C9 (cytochrome P450 family 2 subfamily C member 9)
- DCLK1 (doublecortin like kinase 1)
- DOCK9 (dedicator of cytokinesis 9)
- EFNA5 (ephrin A5)
- EML2 (EMAP like 2)
- EPAS1 (endothelial PAS domain protein 1)
- EPHB2 (EPH receptor B2)
- ERG28 (ergosterol biosynthesis 28 homolog)
- FGFR3 (fibroblast growth factor receptor 3)
- FUT7 (fucosyltransferase 7)
- GDF5 (growth differentiation factor 5)
- GK2 (glycerol kinase 2)
- GPR35 (G protein-coupled receptor 35)
- GRK5 (G protein-coupled receptor kinase 5)
- HRG (histidine rich glycoprotein)
- ICA1 (islet cell autoantigen 1)
- ICOSLG (inducible T cell costimulator ligand)
- IFNA17 (interferon alpha 17)
- IL10RA (interleukin 10 receptor subunit alpha)
- ITGA2B (integrin subunit alpha 2b)
- ITGB6 (integrin subunit beta 6)
- KDM4B (lysine demethylase 4B)
- KHSRP (KH-type splicing regulatory protein)
- KRT8 (keratin 8)
- MAGEA3 (MAGE family member A3)
- MINAR1 (membrane integral NOTCH2 associated receptor 1)
- MMP11 (matrix metallopeptidase 11)
- MT1E (metallothionein 1E)
- MTMR7 (myotubularin related protein 7)
- MTSS1 (MTSS I-BAR domain containing 1)
- MXRA5 (matrix remodeling associated 5)
- MYL4 (myosin light chain 4)
- NFATC1 (nuclear factor of activated T cells 1)
- NFIX (nuclear factor I X)
- NOX1 (NADPH oxidase 1)
- NR4A1 (nuclear receptor subfamily 4 group A member 1)
- NYX (nyctalopin)
- PCDH11Y (protocadherin 11 Y-linked)
- PCK1 (phosphoenolpyruvate carboxykinase 1)
- PDE4C (phosphodiesterase 4C)
- PDK4 (pyruvate dehydrogenase kinase 4)
- PDLIM5 (PDZ and LIM domain 5)
- PLA2G6 (phospholipase A2 group VI)
- PLLP (plasmolipin)
- POFUT1 (protein O-fucosyltransferase 1)
- PPP2R5B (protein phosphatase 2 regulatory subunit B'beta)
- PRUNE2 (prune homolog 2 with BCH domain)
- PSCA (prostate stem cell antigen)
- PTGER2 (prostaglandin E receptor 2)
- RAMP2 (receptor activity modifying protein 2)
- RBFOX1 (RNA binding fox-1 homolog 1)
- RPL23AP53 (ribosomal protein L23a pseudogene 53)
- RPL7 (ribosomal protein L7)
- RUFY3 (RUN and FYVE domain containing 3)
- RUNX3 (RUNX family transcription factor 3)
- SLC12A4 (solute carrier family 12 member 4)
- SLC17A7 (solute carrier family 17 member 7)
- SLC22A7 (solute carrier family 22 member 7)
- STAT2 (signal transducer and activator of transcription 2)
- STC1 (stanniocalcin 1)
- SUN1 (Sad1 and UNC84 domain containing 1)
- TIMP3 (TIMP metallopeptidase inhibitor 3)
- TJAP1 (tight junction associated protein 1)
- TLK1 (tousled like kinase 1)
- TMOD1 (tropomodulin 1)
- TMPRSS4 (transmembrane serine protease 4)
- TPM3 (tropomyosin 3)
- TRIB2 (tribbles pseudokinase 2)
- TTLL7 (tubulin tyrosine ligase like 7)
- TTPA (alpha tocopherol transfer protein)
- URB1 (URB1 ribosome biogenesis factor)
- VTN (vitronectin)

Decreased expression (98):
AFAP1, APLP1, ARHGEF17, ARID3B, ASPHD1, B3GALT4, BTBD8, C3, CACNA1H, CAPN5, CBX7, CD82, CD83, CHST10, CHST7, CSTA, CTSF, CYP26A1, DCUN1D2, DPY19L1P1, DUSP2, EEF2KMT, EFNA3, EGFL7, ERN2,
ETV6, FAM110B, FBXL2, FKBP1B, FRK, GAMT, GFI1, GID4, GMIP, GPR19, GPRASP1, GPX2, H2BC8, H4C6, HOXA5, HOXC10, HS3ST3A1, IGFBP6, IL12RB1, IL17RA, IL22, ITGA2, JRKL, KCNK5, KIAA0319L,
LARP6, LINC00115, LTBP2, MBNL3, MUC3A, NPTX1, NRSN2, OVGP1, PICK1, PIK3R2, PIM2, PMCH, PPIP5K1, PPP1R3C, RAB30, RAD54L2, RECQL4, RFXAP, RIBC2, RIN1, RIPK1, RNF122, RNF39, RPL23AP7, SIX1,
SLC44A1, SLC7A9, SLC8B1, SNHG20, SNHG3, SPINK4, SRD5A3, TBC1D2, TCP10L3, TIMM50, TSPAN9, UBQLN4, USP19, WDR33, WDR5B, ZKSCAN3, ZNF137P, ZNF204P, ZNF34, ZNF446, ZNF696, ZNF76, ZNF816
